# VANGL2

Organism: Homo sapiens
Source: Harmonizome dataset LINCS L1000 CMAP CRISPR Knockout Consensus Signatures
Set type: gene perturbation
Association: gene-gene associations by differential expression of gene A following perturbation of gene B
Measurement: gene expression by L1000 assay

VANGL planar cell polarity protein 2. The protein encoded by this gene is a membrane protein involved in the regulation of planar cell polarity, especially in the stereociliary bundles of the cochlea. The encoded protein transmits directional signals to individual cells or groups of cells in epithelial sheets. This protein is also involved in the development of the neural plate. [provided by RefSeq, Sep 2011] (NCBI Entrez Gene Database, 57216)

Increased expression (250):
GNAS, MRPS16, PPARG, GAPDH, TM9SF3, FABP4, PLA2G2A, LCP1, ME2, ALDH1A3, ID3, DKK1, SCD, SPARCL1, AKR1B10, ATAD2, S100P, DHRS2, RPS4Y1, BAALC, AK4, A2M, NFIB, PRDX2, AZIN1,
ADI1, CA2, ASAP1, TMEM230, IFI27, HEY1, ADH1B, CCT5, ID1, PCLAF, CPS1, RPS5, ANXA3, ACTG2, RAD23B, SRSF1, HSPD1, TFDP1, TMED9, KRT7, PDIA3, BTG3, CNTN1, ACAT2, FHL1,
FABP7, CARMIL1, KLF6, FZD6, EDN3, HMGN1, DNAJA3, ADIPOQ, CTSC, MECOM, RPL35, DHRS3, SYNM, IGF1, PDE4B, C7, SCNN1A, PDZD2, KIF5C, ABCA8, RBMS1, MDH1, HACD3, IMPDH2, MYBPC1,
FXYD6, ASF1B, GPM6B, DLST, FEZ1, GPR171, ADH1C, PRKD3, FABP5, FOXF1, NPM1, SNX5, PPA1, PRMT1, CLDND1, ACTB, RPL14, HIGD1A, RAB20, TCTN3, PBX1, HSP90B1, TACSTD2, NHS, DDOST,
ATP5MC3, SRPX, CMTM6, PDE3B, GHITM, U2AF1, FDX1, NUDT21, SPARC, ADCY3, CANX, PLP1, KIF14, CFLAR, PEG3, RPS14P3, GEMIN2, EXOC5, GPC3, ANOS1, PRNP, CCNG1, PTCH1, NCAPH, NEK7,
TMEM100, SRPX2, HELLS, ATP5F1C, DLAT, TFPI, NCOA4, MRPL39, CD53, RNASEH2A, FZD7, CLCA1, POT1, SORBS1, SKA1, ATP1A2, MRPL19, FXYD3, RIOX2, CCR7, CAV2, AP3B1, TMBIM6, ASPH, GNA13,
GAA, RPN2, ACSL5, CDO1, ZNF207, PABPC3, GOLM1, DEPDC1, RBM47, DES, TFRC, SFRP1, RHOA, CCNE2, RBBP4, ITIH5, TRAM1, DMD, MRPS28, IGFBP5, PRDX3, SNRPB, SGPP1, TAF9B, HOXA5,
PRKCQ, DARS2, BCL6, TMA7, EPRS1, MSH2, CDC42EP4, IGFBP2, RANBP9, FBXO11, IFI44L, ERGIC2, HSP90AA1, CD59, MFAP4, OAZ1, ADIPOR2, CYBRD1, POLE2, PBK, CAPRIN1, RCN2, IDI1, RFC5, SERPINA3,
TUBB2A, EIF4A1, SRSF5, SSR4, HSDL2, CDCA4, CYP4B1, RGCC, ANXA2, AURKB, ASPM, FKBP11, CDC123, RPS9, PMP2, SERF2, MSLN, SNRPD2, HSPA13, CAMK2G, CNIH3, ITM2C, CALB2, GART, MYO5C,
MGP, RPL29, HHEX, VCL, CD34, MARCHF5, ZCCHC24, ANO10, JAM2, KRT13, ELAVL1, ASF1A, ADK, GOT1, IFI44, BCAR3, COX4I1, TSPAN6, ACP3, ITSN1, MAB21L2, TDP1, ETV1, COL4A6, CEP55

Decreased expression (249):
MAP7, DNMT3A, USP7, TIMM22, TPSAB1, GPNMB, DEPTOR, CTSD, HOXC6, COXFA4L2, AEBP1, IPO13, SPATA20, TOX3, MMP9, ANXA4, COMP, HOXC10, MMP7, SYNE1, CRISP3, MICAL2, CPA3, STK26, SLC3A1,
AZU1, NDRG1, NFKBIE, HDAC9, PDZK1IP1, TGFB1, THY1, DDAH1, MAFB, KIAA0930, NNMT, SLC7A5, MAF, HMOX1, PLXNB2, TMEM158, PTK2B, TGFBI, TAX1BP3, GREM1, PHACTR1, EMP3, S100A9, ENC1, H2BC12,
LSM5, EGR1, BTG1, PYCARD, MFAP3L, NUPR1, CYFIP2, IGFBP6, SLC4A2, GARS1, HTRA1, MAD1L1, ISYNA1, GTPBP1, LDOC1, OSBPL10, RGS4, BGN, TULP4, ZNF580, GADD45A, H2BC5, PGLS, FXYD2, HOMER3,
ATP8B1, MTCL1, SGK1, VNN1, REG1A, S100A8, SLC2A6, NCF1C, BAMBI, TNFAIP6, ADCY9, CLGN, S100A12, DEGS1, SPON2, ELANE, TFF3, ADM, TXNIP, ARMCX1, DGKZ, KCNK5, SLC25A14, DPEP1, LCN2,
LY6E, CAPN1, MRPS2, PRKCSH, ITGAM, H1-2, TPP1, RGS16, MINK1, BTF3P11, SERPINE2, CHAC1, ZEB2, RNF19B, CITED2, FAM117A, LRRC15, NOTCH3, CA12, DNAJB14, SCAND1, GLS, CRYAB, CTBP2, ATP2A3,
SLC7A8, KLF11, TSC2, SMG7, GSE1, STC1, GNG11, MVP, CHI3L1, BIK, SIRPA, PLA1A, DDX6, ANKRD11, DNM1L, HSPA2, OLFML2B, REX1BD, CTSZ, ADARB1, DPP4, WDR13, SLC44A4, STS, USP48,
RBCK1, LRP2, NCOR2, ABHD2, TATDN2, AHNAK2, LGALS2, SKIC2, THBS2, ZNF395, SPOCK1, NARF, NFAT5, RPRD2, STC2, TPST2, TRAPPC6A, BCL2L1, KCNN2, TFF1, CYBA, CUTA, DPYSL2, ADCY1, PKN1,
ARL4A, INTS1, QSOX1, SNF8, PDGFD, CLCN7, GATAD2A, MYB, GBA1LP, NOTCH2, IFRD1, SLCO4C1, ECM1, LXN, CPSF4, GALNT11, RNASE2, WASL, ARPC4, EML3, SSBP3, GBE1, PLOD2, SHMT2, P2RX5,
NOTCH1, LPAR2, ARHGEF2, CBX1, CTSK, RASGRP3, TSPO, GUSBP3, HIP1, ITGA5, SDCBP, AK1, MAZ, CDH11, USP32P2, TES, GDF15, LGR5, OPN3, ADAMTS1, CALB1, CEL, P3H2, NXN, YARS1,
RRAS2, HMGN3, ACAN, HSPH1, MAP1A, TOB1, DLGAP4, TPPP3, SNX11, PRAME, SOCS1, PHLDA2, VASP, CRYM, ANTKMT, LTBP1, COL10A1, TXLNA, WASF1, LY96, TECR, TNFRSF14, E2F2, CRIP1

Link: https://ncbi.nlm.nih.gov/gene/57216
